RPL23A
Homo sapiens, Harmonizome dataset LINCS L1000 CMAP CRISPR Knockout Consensus Signatures

ribosomal protein L23a. Ribosomes, the organelles that catalyze protein synthesis, consist of a small 40S subunit and a large 60S subunit. Together these subunits are composed of 4 RNA species and approximately 80 structurally distinct proteins. This gene encodes a ribosomal protein that is a component of the 60S subunit. The protein belongs to the L23P family of ribosomal proteins. It is located in the cytoplasm. The protein may be one of the target molecules involved in mediating growth inhibition by interferon. In yeast, the corresponding protein binds to a specific site on the 26S rRNA. This gene is co-transcribed with the U42A, U42B, U101A, and U101B small nucleolar RNA genes, which are located in its third, first, second, and fourth introns, respectively. As is typical for genes encoding ribosomal proteins, there are multiple processed pseudogenes of this gene dispersed through the genome. [provided by RefSeq, Jul 2008] (NCBI Entrez Gene Database, 6147)

Link: https://ncbi.nlm.nih.gov/gene/6147
Set type: gene perturbation
Association: gene-gene associations by differential expression of gene A following perturbation of gene B
Measurement: gene expression by L1000 assay

Increased expression (250):
XIC, CXCL8, TFPI2, KRT7, HMOX1, PEG10, GNAS, TNFRSF10B, FN1, TNFAIP3, CDKN1A, GABRP, SERPINB2, KRT14, PROM1, HSPA1A, PEG3, LTF, SNCA, CRYAB, C3, IRS2, RBMS1, IER5, SRPX,
TCN1, NEAT1, DKK1, JMJD6, KRT5, TENT5A, PAM, YBX3, GADD45A, MVP, PPP1R15A, NOTCH2NLA, TGFA, FNDC3B, PITX3, SAMD4A, ANXA1, KRT81, PTHLH, PRNP, ABAT, IFRD1, FHL2, RELB, CX3CR1,
PNMA2, NRCAM, DHRS2, WASL, APOD, PRKCA, S100A11, CHI3L2, BTG1, PLK2, DNAJB2, CXCL1, AZGP1, SOX10, KRT17, MAMLD1, PLAUR, INPP4B, DNAJC2, SOX4, PKD1P1, SGCE, CXCL5, TIPARP, BCL3,
PCDH9, IGF2R, MYBPC1, SYNM, MIR22HG, KRT15, ADAMTS5, NBPF10, DUSP4, EHD3, YPEL5, ADAM10, BTG2, MAP1LC3B, HBEGF, GOLGA8A, EIF5, VCL, S100A10, H2BC5, HSPH1, SCGB2A2, MAFF, MAP4K4, NFKBIA,
TRIM29, CA2, BASP1, TRIM22, NPIPA1, MIA, ZMAT3, SGK1, LAMC2, GSDME, SIK1, TGFBR3, AREG, KRT23, MRPS16, SAT1, RSRC2, CNOT4, RFTN1, IKBKE, PLK3, S100P, SNAI2, CRISP3, SPATA20,
NT5E, RBM34, KLHL24, ITGA3, PABPC4, MKNK2, ELL2, DTNA, PABPC3, ITGB4, DDX3X, LGALS3BP, NELL1, JUNB, KYNU, F3, CX3CL1, PIP, EIF3H, STC2, ARL6IP5, BRD2, GOLGA8H, LARP6, ABCG2,
JMJD1C, PDE4DIP, STC1, DNAJB1, TNFRSF12A, BAG3, CUX1, POPDC3, ASAP1, ST8SIA1, SLC2A5, ITCH, TRIP6, H2AC6, SFRP1, NPIPB3, JAK1, HACD1, CD59, SNHG14, ZC3H12A, DDX21, PMAIP1, H2BC12, GALNT14,
ITPKB, PSCA, STX1A, MCM2, LAMA3, MYH9, TACSTD2, ARID4B, AGAP1, ECM1, FOSL1, SP100, TGFBR2, TNFAIP2, NPC1, USP47, FGF1, GABARAPL1, ARMCX3, VGLL4, FLRT3, COG7, UBE2H, LAMB1, HSPA5,
AHNAK, AMIGO2, IL6R, EHD1, PRAME, YRDC, SOBP, LPP, DNAJA1, GAREM1, FOSL2, SCRG1, AGO3, EFNA1, CAPN3, MARCHF3, RND3, KDM6A, GPM6B, NOL3, SLPI, HOMER1, ABCA1, NFAT5, RAI14,
OFD1, PTPRM, GRAMD2B, MET, HIVEP2, CCDC88A, CYP24A1, ZBTB10, CREB5, SLC35G2, ZNF281, PADI2, CTSL, EFHD1, LAMB3, EIF6, SOD2, LIF, PRSS23, MT1X, RIPK2, FXR1, SMURF1, SEPTIN9, MYO1B

Decreased expression (247):
RPS4Y1, JCHAIN, EIF1AY, KDM5D, IMPA2, POLE2, RNASE1, AKR7A2, FGFR3, HOPX, CXCL14, EPHB2, RPA3, BIRC5, GINS2, NMU, RARRES2, OIP5, TMEM106C, FBLN1, CCNA2, DCXR, DLGAP5, TFF3, SORD,
AKR7A3, ENPP2, CCNB2, AURKB, SPC25, NEK2, PRIM1, NQO2, CDCA4, HADHA, TK1, MAD2L1, DPYSL3, TOP2A, COL3A1, TMPO, CENPU, ASF1B, MCM6, FGL2, STMN1, DACH1, HMGB2, GLO1, KIF20A,
DCN, DDHD2, OLFM1, GCA, HMGB3, FANCG, CDK1, FOXM1, CDC45, TNFSF13B, CDT1, IDH2, SELENOP, COL1A2, RNASEH2A, LMNB1, DNASE1L3, ELOVL6, HBB, HEPH, TMSB15A, CHMP6, KIF11, OLFM4, CEP55,
NTS, TMEM14A, PRC1, LBR, FASN, ITGB3BP, PSIP1, LYZ, PAFAH1B3, MYBL2, LSM2, CFH, C7, GINS1, LUM, SPINK5, RNF43, MCM5, L1TD1, FRZB, UBE2C, NCAPD3, RAD51AP1, SKIC8, THY1,
VRK1, TRMT5, ERLIN2, CKS1B, SPARCL1, KIF18B, INSIG1, CPA3, CASP2, MYCL, SLC37A4, PBK, GGH, IDO1, AURKA, ASH2L, PCGF2, CENPM, KIF14, TMT1A, SNX10, NUP37, CENPX, NUDT1, ACTL6A,
REG1B, SAP30, TIMELESS, MSH2, RNASE6, ASPM, DEK, ECT2, CEACAM5, PLN, CPB1, PIMREG, ABHD10, TMEM14B, UNG, THYN1, NDC80, SIVA1, ECI2, BDH1, SRGN, RANBP1, KIF15, SPON1, PLA2G2A,
GTSE1, KIF4A, CD99, TPSAB1, PSRC1, TMEM106B, EGLN3, SPAG5, SCNN1A, CETN2, MCOLN1, HSD17B8, PIR, COL5A2, ARL3, HELLS, OGFOD3, SEMA3F, HPF1, NUSAP1, RACGAP1, CD200, KLK8, FCGR2B, RBM3,
MMP12, RFC3, RMI1, PCP4, GLOD4, SRD5A1, SUV39H1, COMMD8, CCNF, VBP1, CLCA1, PRDX4, NBL1, RASIP1, GSTO1, FANCI, EAF2, GREM1, ZNF589, SFTPC, CYTIP, CDC20, E2F8, FBXO21, CLEC10A,
PTGIS, COQ2, SRP9, HAT1, ALDOC, ANP32E, CDKN3, DHRS11, DCK, GSTT1, DCPH1, RAPGEF5, VDAC3, PLK1, ESPL1, SLAMF7, SERPINB9, FEN1, GLB1, HMGN4, TYRP1, RAB25, ITGAE, TMEM38B, LST1,
TPGS2, CDC6, SEPTIN10, CRIP2, PPA2, HSDL2, CDCA3, PARPBP, KIF18A, CD48, PEX2, B3GNT1, CLIC4, DDX3Y, BRCA1, VPS72, RRM2, ZBED1, DUT, NCAPD2, ECHDC3, CBX3
